CRCGN009_HEPG2_24H:M10
Homo sapiens, Harmonizome dataset Carcinogenome Chemical Perturbation Carcinogenicity Signatures

hydrazobenzene 5.05 um perturbation at 24 h in HEPG2 (Carcinogenome)

Set type: small molecule perturbation
Association: gene-small molecule perturbation associations by differential expression of gene following small molecule perturbation
Measurement: gene expression by L1000 assay

Increased expression (29):
- GSTZ1 (glutathione S-transferase zeta 1)
- ABHD6 (abhydrolase domain containing 6, acylglycerol lipase)
- HLA-DMA (major histocompatibility complex, class II, DM alpha)
- NUDT9 (nudix hydrolase 9)
- CHMP6 (charged multivesicular body protein 6)
- MINDY1 (MINDY lysine 48 deubiquitinase 1)
- GPER1 (G protein-coupled estrogen receptor 1)
- ADRB2 (adrenoceptor beta 2)
- CTSL (cathepsin L)
- NR1H2 (nuclear receptor subfamily 1 group H member 2)
- CIAO3 (cytosolic iron-sulfur assembly component 3)
- CYCS (cytochrome c, somatic)
- ABCC5 (ATP binding cassette subfamily C member 5)
- PRKCH (protein kinase C eta)
- DIPK1A (divergent protein kinase domain 1A)
- P4HTM (prolyl 4-hydroxylase, transmembrane)
- NOSIP (nitric oxide synthase interacting protein)
- UFM1 (ubiquitin fold modifier 1)
- EGF (epidermal growth factor)
- CEP57 (centrosomal protein 57)
- TK1 (thymidine kinase 1)
- LRRC20 (leucine rich repeat containing 20)
- INPP4B (inositol polyphosphate-4-phosphatase type II B)
- E2F2 (E2F transcription factor 2)
- PKN1 (protein kinase N1)
- HLA-DRA (major histocompatibility complex, class II, DR alpha)
- AAMDC (adipogenesis associated Mth938 domain containing)
- IKBKE (inhibitor of nuclear factor kappa B kinase subunit epsilon)
- BCL9 (BCL9 transcription coactivator)

Decreased expression (20):
- SLC7A5 (solute carrier family 7 member 5)
- ST6GALNAC2 (ST6 N-acetylgalactosaminide alpha-2,6-sialyltransferase 2)
- IARS2 (isoleucyl-tRNA synthetase 2, mitochondrial)
- TLR4 (toll like receptor 4)
- CASP7 (caspase 7)
- TRIB3 (tribbles pseudokinase 3)
- CDC20 (cell division cycle 20)
- OXA1L (OXA1L mitochondrial inner membrane insertase)
- GTPBP8 (GTP binding protein 8)
- CHMP4B (charged multivesicular body protein 4B)
- SMNDC1 (survival motor neuron domain containing 1)
- CCNB1 (cyclin B1)
- HERPUD1 (homocysteine inducible ER protein with ubiquitin like domain 1)
- TSPAN4 (tetraspanin 4)
- NRIP1 (nuclear receptor interacting protein 1)
- BLVRA (biliverdin reductase A)
- LOC124907782 (dual specificity protein phosphatase 22)
- GNAS (GNAS complex locus)
- CCL8 (C-C motif chemokine ligand 8)
- H1-2 (H1.2 linker histone, cluster member)
